Gene set: Down-regulated Genes In Cortex Of 6 Mon HD Q175 Mice Vs Q20 PMID26900923
Species: Homo sapiens
Database: Enrichr library HDSigDB Human 2021
Study: PMID:26900923
Set type: gene signatures collected for Huntington's disease research
Resource: https://www.hdinhd.org/

Genes (928):
ABHD13, ABHD3, ABI2, ABL2, ABR, ACAT2, ACP1, ACSL6, ACTR10, ACVR1, ACVR1C, ADAM12, ADAM23, ADAM33, ADAMTS1, ADARB1, ADCY2, ADCY7, ADGRG6, ADGRL4, ADORA2A, AGFG2, AGMAT, AHCYL1, AIFM3,
AK8, AKAP10, AKAP11, AKAP5, ALOX12B, AMIGO1, ANGPTL2, ANKK1, ANKRD29, ANKRD63, ANO3, ANP32B, ANP32E, AOX3P, AP1G2, AP1S1, AP5M1, APC, APOLD1, AQP1, ARC, ARF3, ARG2, ARHGAP42, ARHGAP5,
ARHGEF17, ARHGEF9, ARL5B, ARL6IP5, ARMC1, ARPP19, ARPP21, ARR3, ARRDC3, ARSG, ASAP1, ASH1L, ASPNAT, ASRGL1, ASTN2, ATF6, ATL2, ATP1A1, ATP1B1, ATP1B2, ATP2A2, ATP2B1, ATP2B2, ATP6V0E2, ATP8B2,
ATXN7L3B, AVPI1, B3GALT1, B4GALT1, BAALC, BACE2, BATF3, BHLHE41, BIRC6, BMPR1A, BNIP5, BRAF, BRK1, BRWD1, BTBD8, BUB1B-PAK6, BZW1, C1QTNF1, C2, C2CD4C, C3AR1, CA10, CA12, CA2, CACNA2D3,
CACNB4, CACNG3, CALM1, CALU, CAMK2A, CAMK2B, CAMK2N1, CAMK4, CAMKK2, CAMTA1, CAP1, CATIP, CBX3, CBX5, CCDC127, CCDC134, CCDC3, CCDC73, CCKBR, CCNG1, CCNYL1, CCNYL2, CCNYL3, CCP110, CD4,
CD81, CD93, CDC27, CDC42EP3, CDC42SE2, CDK16, CDK17, CDK19, CDK5R1, CDK7, CDS1, CELF2, CEP76, CFAP206, CFAP92, CFB, CGA, CHD4, CHGB, CHN1, CHRM3, CHRM4, CHRNA10, CHRNB1, CHST1,
CHST11, CHST4, CIART, CLCN1, CLDN12, CLDN2, CLEC11A, CLEC18A, CLEC18B, CLEC18C, CLIC3, CLPTM1L, CLTC, CNGA2, CNKSR2, CNOT6L, CNTNAP3, CNTNAP3B, CNTNAP3C, CNTNAP4, COL20A1, COPS7B, COQ10B, CPLANE2, CPLX1,
CPLX2, CPLX3, CPNE5, CPNE9, CRABP2, CRACDL, CRHBP, CRIP2, CRY2, CSH1, CSH2, CSHL1, CSNK1G3, CTDSPL2, CTNND1, CTXN1, CUL3, CUX1, CX3CL1, CXADR, CYB5B, CYP51A1, DAB1, DAGLB, DCAF10,
DCBLD2, DCLK1, DCST1, DDI2, DDIT4L, DDX19A, DDX19B, DEK, DENND5B, DESI1, DGAT2L6, DGKB, DGKZ, DHCR24, DHCR7, DHRS3, DIAPH2, DIO2, DIRAS2, DKKL1, DLGAP1, DNAJC21, DNAJC5, DPP10, DPY19L1,
DRC3, DRD1, DRD2, DUSP1, DUSP14, DUSP18, DUSP7, DYNC2H1, DZANK1, ECRG4, EDNRB, EFHD2, EGR1, EGR2, EIF4E2, EIF5A2, ELAVL1, ELMO2, ELOVL4, EMC7, ENC1, ENDOU, ENO2, EPB41L5, EPHX1,
ERBIN, ERC2, ERF, ESRRG, ETNK2, ETV3, F5, FA2H, FADS1, FAM168B, FAM171B, FAM43A, FAM81A, FARP1, FARP2, FAT3, FBLN5, FBXO33, FBXW7, FDFT1, FERMT2, FGF12, FGF3, FGF9, FHIP1B,
FMN1, FNBP1, FNDC8, FOLR1, FOS, FOSL2, FOXRED2, FST, FUT8, FXYD1, FZD10-AS1, FZD3, GABRA1, GABRB2, GABRD, GAD1, GADD45B, GALNTL6, GAS2L2, GCNT4, GDAP2, GDPD5, GFRA2, GH1, GH2,
GHITM, GIMAP6, GJA1, GJB2, GJD2, GLRB, GLRX2, GLT8D2, GLUL, GNAO1, GOLT1A, GPAM, GPCPD1, GPD1, GPM6B, GPR137C, GPR153, GPR158, GPR6, GPR83, GRB2, GRM2, GRM3, GRM4, GSG1L,
GSK3B, GSTM1, GSTM2, GSTM3, GSTM5, GUCY1A1, GUCY2GP, GXYLT1, HABP4, HAPLN1, HAPLN4, HECW2, HERC6, HEY1, HHATL, HIGD1A, HIPK3, HIPK4, HJV, HLF, HMGB3, HMGCR, HNRNPD, HOMER2, HOOK3,
HPCA, HPN, HRC, HRH2, HSD17B7, HSPA14, HTR4, HTT, IER3, IGFBP5, IGFN1, IGSF9B, IL33, INF2, INHBA, INSIG1, INSYN2A, INTS7, IPCEF1, ITGA9, ITPKA, JADE1, JOSD1, JSRP1, KALRN,
KCNA1, KCNA2, KCNAB1, KCNAB3, KCNB1, KCNB2, KCNC1, KCNC3, KCNE2, KCNH1, KCNH4, KCNH5, KCNH7, KCNIP2, KCNIP3, KCNJ10, KCNJ13, KCNJ9, KCNMA1, KCNQ5, KCTD1, KCTD15, KCTD16, KCTD6, KDM7A,
KIAA0513, KIAA1217, KIAA1549L, KIF5C, KL, KLF10, KPNA3, KPNB1, KRAS, KRT20, KRT80, LAMP5, LARGE1, LBP, LDHB, LGI2, LGI4, LGR6, LINGO1, LMBRD2, LOXL2, LPGAT1, LRBA, LRRC10B, LRRC32,
LRRC34, LRRIQ1, LRTM2, LSM12, LSP1, LTBP2, LUZP2, LY6D, LYNX1, LYNX1-SLURP2, LZTFL1, MACO1, MAL, MAN1A2, MAP3K14, MAP3K3, MAP6D1, MAPK1, MAPK10, MAPK12, MAPK4, MAPK6, MAPK8, MAPK9, MAS1,
MAT2B, MCHR1, MDFIC2, MED14, MEDAG, MEGF11, MEI1, MELK, MFAP1, MFAP3L, MICOS10-NBL1, MINDY2, MKNK2, MMP17, MMP23B, MOCOS, MOSMO, MPP3, MPZL2, MSANTD1, MSLNL, MSMO1, MTPN, MTUS2, MVD,
MXD1, MXRA7, MYBPC3, MYH7, MYL4, MYLK3, MYO5C, MYSM1, NAA30, NAF1, NAP1L1, NAPA, NBL1, NCAN, NDRG2, NDRG3, NECAB2, NECAB3, NEFH, NEFM, NELL1, NETO2, NEU2, NEXN, NFE2L1,
NFX1, NGEF, NIBAN3, NLK, NOL10, NOP58, NOS1AP, NPTN, NPTX2, NPY, NR4A2, NRCAM, NRG3, NRIP3, NRN1, NRN1L, NRXN3, NSDHL, NSG1, NT5DC3, NTM, NXF2, NXF2B, NXNL1, OBSCN,
ODAD2, ODF4, OLFM1, OPCML, OPRD1, OR10H1, OR10H2, OR10H5, OR4D1, ORC2, OSBP, OSBPL8, OSCAR, OTOF, OTOP2, OTUD3, P3H2, PACSIN1, PACSIN2, PAK1, PAK5, PAK6, PAMR1, PANK3, PARVA,
PCBP3, PCDHAC1, PCDHB13, PCDHB8, PCDHGC5, PCP4, PCSK2, PCSK9, PDE10A, PDE1B, PDE5A, PDE7B, PDE8A, PDE8B, PDP1, PDPK1, PDPK2P, PDYN, PDZD8, PENK, PER3, PEX5L, PGR, PHKG1, PHTF2,
PIANP, PIK3CA, PIK3R3, PIP5K1B, PITPNA, PITPNC1, PJA2, PKD2L1, PKN2, PKNOX2, PLA2G7, PLCB1, PLCB4, PLCXD2, PLEKHA2, PLEKHO1, PLEKHO2, PLK2, PLK5, PLP1, PLPP3, PLXDC1, PMEPA1, PMP22, PNKD,
POFUT4, POLN, POU2F2, PPARGC1A, PPARGC1B, PPFIA4, PPIG, PPM1L, PPME1, PPP1CB, PPP1R1A, PPP1R1B, PPP1R9A, PPP3CA, PPP3R1, PPP4R4, PRADC1, PRCD, PRKAR1B, PRKAR2A, PRKCA, PRKCB, PRMT8, PRRT2, PRSS22,
PRSS23, PSIP1, PSORS1C2, PTCD1, PTCH1, PTCH2, PTGFRN, PTGR2, PTGS2, PTMS, PTN, PTPN7, PTPRD, PTPRT, PTPRVP, QKI, R3HDM1, RAB10, RAB3C, RAB6B, RANBP2, RAP1GDS1, RASD2, RASGEF1B, RASGRF2,
RASGRP1, RASL11B, RASSF3, RBBP7, RBFOX1, RBFOX3, RBM20, RCAN2, REEP1, RELN, RFLNB, RFX7, RGS20, RGS4, RGS7, RGS7BP, RGS8, RGS9, RHOBTB2, RHOQ, RMND5A, RNF115, RNF139, RPH3A, RRAGD,
RSPO1, RTL1, RTN4R, RYR1, S100PBP, S1PR1, SALL2, SAMD8, SBK3, SBNO1, SC5D, SCAMP1, SCARA5, SCD, SCG2, SCN1A, SCN1B, SCN4B, SCUBE1, SCYL2, SDCBP2, SDF4, SEC14L1, SEC61A1, SEC63,
SELENOI, SEMA3F, SEMA4A, SEMA5A, SEMA7A, SENP2, SEPTIN11, SEPTIN3, SEPTIN5, SEPTIN7, SERPINA3, SERPINI1, SERTAD1, SESN2, SETD2, SFXN5, SGTB, SH3BGRL2, SH3RF2, SHISA4, SHROOM2, SIK1, SIPA1L1, SKIL, SLC16A1,
SLC16A6, SLC16A7, SLC1A2, SLC1A3, SLC23A2, SLC23A3, SLC24A2, SLC24A4, SLC25A41, SLC28A1, SLC30A1, SLC31A1, SLC35E2A, SLC35E2B, SLC39A10, SLC4A11, SLC4A4, SLC4A5, SLC6A1, SLC6A11, SLC6A17, SLC6A20, SLC6A3, SLC7A11, SLCO1C1,
SLCO2A1, SLMAP, SMARCD1, SMIM41, SNAI3, SNAP25, SNTB2, SOCS4, SORBS2, SORCS3, SPARCL1, SPATS2, SPCS3, SPO11, SPTY2D1, SQLE, SRXN1, SSC5D, SSR1, ST3GAL5, ST6GALNAC3, ST8SIA1, ST8SIA2, STAC2, STARD4,
STARD8, STK32C, STK35, STX1B, STXBP1, STXBP5L, STXBP6, SUN1, SUN2, SUSD2, SV2B, SYNE1, SYNJ2BP, SYNPO, SYNPR, SYT1, SYT11, SYT12, SYT2, SYTL1, SYTL5, TAF1D, TAFA1, TAGLN2, TBC1D2,
TBC1D30, TBC1D8, TBL1XR1, TCAP, TCF19, TCF7, TEF, TENM4, TFDP1, TFDP3, TFRC, TGOLN2, THEM6, TIMP3, TLCD4, TM6SF1, TM9SF4, TMEM127, TMEM128, TMEM132C, TMEM132D, TMEM141, TMEM14A, TMEM170B, TMEM184C,
TMEM210, TMEM232, TMEM47, TMEM64, TMEM72, TMEM97, TMOD1, TMPRSS6, TMTC1, TMX4, TNFRSF10A, TNFRSF10B, TNFRSF10C, TNFRSF10D, TNNC1, TNNT1, TOMM20, TOMM70, TP53I11, TPPP, TPR, TREML1, TRIM37, TRIM44, TRIM54,
TRIM59, TRMT9B, TSNAX, TSPAN11, TSPAN2, TSPAN5, TSPAN7, TSPAN9, TSPYL5, TTC3, TTC39B, TTL, TTLL11, TTLL7, TTPAL, TTR, TTYH1, TUBA8, TYRO3, UBASH3B, UBE2F, UBE2G1, UBE2N, UBE2NL, UBN2,
UBTF, UBXN2A, UCK2, UGCG, UGT8, UNC13D, UPB1, URB2, USP2, USP42, USP46, UTS2, UXS1, VAMP1, VAMP2, VDAC1, VGLL4, VHL, VIP, VMP1, VSIG2, VSNL1, WDR26, WFIKKN1, WFS1,
WIF1, WNK4, WNT10B, WNT9A, WWP1, YPEL2, YPEL5, YWHAB, YWHAH, YWHAZ, ZBTB1, ZBTB37, ZBTB9, ZDHHC6, ZDHHC9, ZFYVE28, ZKSCAN1, ZMAT4, ZNF148, ZNF169, ZNF281, ZNF532, ZNF706, ZNF780A, ZNF780B,
ZNF878, ZRANB1, ZSWIM5
